# Trametinib_SW 1088

Organism: Homo sapiens
Source: Harmonizome dataset Tahoe Therapeutics Tahoe 100M Perturbation Atlas
Set type: drug perturbation
Association: gene-drug perturbation associations by differential expression of gene following drug perturbation
Measurement: gene expression by RNA-seq

Trametinib perturbation in SW 1088 cell line (Tahoe Therapeutics)

Increased expression (100):
- COL6A3 (collagen type VI alpha 3 chain)
- MYH9 (myosin heavy chain 9)
- PLOD2 (procollagen-lysine,2-oxoglutarate 5-dioxygenase 2)
- B2M (beta-2-microglobulin)
- IGFBP7 (insulin like growth factor binding protein 7)
- TGFBI (transforming growth factor beta induced)
- SPTBN1 (spectrin beta, non-erythrocytic 1)
- TRIO (trio Rho guanine nucleotide exchange factor)
- CAVIN1 (caveolae associated protein 1)
- FLNA (filamin A)
- AHNAK (AHNAK nucleoprotein)
- TMSB10 (thymosin beta 10)
- KYNU (kynureninase)
- ETS1 (ETS proto-oncogene 1, transcription factor)
- SAMD4A (sterile alpha motif domain containing 4A)
- COL1A2 (collagen type I alpha 2 chain)
- TNS3 (tensin 3)
- SDC4 (syndecan 4)
- UBR5 (ubiquitin protein ligase E3 component n-recognin 5)
- CD44 (CD44 molecule (IN blood group))
- P4HA2 (prolyl 4-hydroxylase subunit alpha 2)
- CALR (calreticulin)
- COL4A2 (collagen type IV alpha 2 chain)
- TNIP1 (TNFAIP3 interacting protein 1)
- RBFOX2 (RNA binding fox-1 homolog 2)
- RPL3 (ribosomal protein L3)
- ZC3HAV1 (zinc finger CCCH-type containing, antiviral 1)
- FSTL1 (follistatin like 1)
- SHB (SH2 domain containing adaptor protein B)
- COL5A1 (collagen type V alpha 1 chain)
- MSN (moesin)
- COL6A2 (collagen type VI alpha 2 chain)
- PLD3 (phospholipase D family member 3)
- PLEC (plectin)
- PPP1R15A (protein phosphatase 1 regulatory subunit 15A)
- OXSR1 (oxidative stress responsive kinase 1)
- SDC2 (syndecan 2)
- HIP1 (huntingtin interacting protein 1)
- ATP2B4 (ATPase plasma membrane Ca2+ transporting 4)
- ZEB2 (zinc finger E-box binding homeobox 2)
- MYO10 (myosin X)
- PALLD (palladin, cytoskeletal associated protein)
- MARCKS (myristoylated alanine rich protein kinase C substrate)
- COL5A2 (collagen type V alpha 2 chain)
- ITPR2 (inositol 1,4,5-trisphosphate receptor type 2)
- HERPUD2 (HERPUD family member 2)
- B4GALT5 (beta-1,4-galactosyltransferase 5)
- PRICKLE2 (prickle planar cell polarity protein 2)
- LIMS1 (LIM zinc finger domain containing 1)
- HNRNPH1 (heterogeneous nuclear ribonucleoprotein H1)
- DKK3 (dickkopf Wnt signaling pathway inhibitor 3)
- TNFAIP2 (TNF alpha induced protein 2)
- GSE1 (Gse1 coiled-coil protein)
- STAT3 (signal transducer and activator of transcription 3)
- RHOA (ras homolog family member A)
- C1R (complement C1r)
- LRRFIP1 (LRR binding FLII interacting protein 1)
- ARHGAP21 (Rho GTPase activating protein 21)
- OSER1 (oxidative stress responsive serine rich 1)
- VCL (vinculin)
- PALM2AKAP2 (PALM2 and AKAP2 fusion)
- AMPD3 (adenosine monophosphate deaminase 3)
- LOXL2 (lysyl oxidase like 2)
- COL7A1 (collagen type VII alpha 1 chain)
- PPP1R21 (protein phosphatase 1 regulatory subunit 21)
- AUH (AU RNA binding methylglutaconyl-CoA hydratase)
- OS9 (OS9 endoplasmic reticulum lectin)
- RNF114 (ring finger protein 114)
- EIF4H (eukaryotic translation initiation factor 4H)
- RANBP2 (RAN binding protein 2)
- SFTPA2 (surfactant protein A2)
- IGFBP6 (insulin like growth factor binding protein 6)
- NCOR1 (nuclear receptor corepressor 1)
- BSDC1 (BSD domain containing 1)
- DCLK2 (doublecortin like kinase 2)
- KATNAL1 (katanin catalytic subunit A1 like 1)
- CALD1 (caldesmon 1)
- SRRT (serrate, RNA effector molecule)
- TPST1 (tyrosylprotein sulfotransferase 1)
- MYL6 (myosin light chain 6)
- EEF1A1 (eukaryotic translation elongation factor 1 alpha 1)
- KLF6 (KLF transcription factor 6)
- ATP2C1 (ATPase secretory pathway Ca2+ transporting 1)
- NR3C1 (nuclear receptor subfamily 3 group C member 1)
- NUDCD3 (NudC domain containing 3)
- ANXA1 (annexin A1)
- WTAP (WT1 associated protein)
- ERC2 (ELKS/RAB6-interacting/CAST family member 2)
- IWS1 (interacts with SUPT6H, CTD assembly factor 1)
- C1S (complement C1s)
- FMNL2 (formin like 2)
- VCAN (versican)
- SP100 (SP100 nuclear body protein)
- PLCG1 (phospholipase C gamma 1)
- PRELID2 (PRELI domain containing 2)
- ARHGEF10 (Rho guanine nucleotide exchange factor 10)
- RHOQ (ras homolog family member Q)
- NPM1 (nucleophosmin 1)
- KAZN (kazrin, periplakin interacting protein)
- GPBP1L1 (GC-rich promoter binding protein 1 like 1)

Decreased expression (100):
GAPDH, CXCL8, IGFBP3, HSP90B1, FTH1, FN1, MT2A, HMGA2, PHLDA1, HSPA5, NAMPT, MEF2A, NDRG1, EGR1, ENO1, RTN4, COL6A1, ZNF395, DLG1, STC1, ERRFI1, F3, PDIA3, SEMA5A, PTPN14,
GLIS3, SPARC, POTEF, ASPH, SERPINE1, SEC31A, AP3B1, ITGA3, PABPC1, MAP1B, PSD3, HM13, KMT2E, TMEM158, NF1, CTNNA1, NUCKS1, JMJD1C, TOP1, CDK6, CANX, RPS6, ACBD3, KCNMA1, HSP90AA1,
ECE1, HSPD1, GOLGA4, SMYD3, PDIA6, ELL2, PDE4D, RPL28, TAS2R14, RICTOR, SLC4A7, PICALM, CCNI, MON2, TMEM123, CNOT4, SEPTIN7, ITGB1, CYP1B1, PDIA4, HNRNPC, ESCO1, PDE10A, HYCC1, AFF3,
VEGFA, MAML2, CLEC1B, PHC2, BACE2, FOSL1, MARCHF7, EGFR, PCNX1, RPL37A, PTMA, P4HB, EMP1, IL6, YWHAZ, NIPBL, LDHA, VPS13B, MDM2, LUC7L3, VDAC1, ARB2A, BABAM2, RNF145, RAD21
